Dicumarol-13 mg/kg in Corn Oil-Rat-Liver-1d
Rattus norvegicus, Enrichr library DrugMatrix

Set type: genes differentially expressed in rat or human cells and tissues after a compound
Resource: https://ntp.niehs.nih.gov/drugmatrix/

Up-regulated or higher (321):
Abcc6, Abhd14b, Acaa2, Acadvl, Acly, Acsl4, Acss2, Adh1c, Adi1, Adora3, Adprs, Adra2b, Auh, Ahcy, Akap8l, Akr1c14, Akr1d1, Alcam, Aldh3a2, Amacr, Ammecr1l, Apcs, Apoa1, Apoa5, Apoc1,
Apoe, Arl1, Atp5f1c, Atp5f1d, Atp5mc1, Atp5mc3, Atp6v1c1, Azgp1, Baat, Bet1, Bnip3l, C13h1orf115, C18h18orf32, C1qc, C9, Cacybp, Calm3, Canx, Capn15, Cavin3, Ccl6, Cd302, Cd8b, Cd99l2, Cdc50a,
Cdh1, Cdo1, Cela1, Cept1, Cfi, Cideb, Cisd1, Clp1, Cmbl, Cmpk1, Col18a1, Comt, Copb2, Cops9, Copz1, Cox7a2l, Cpb2, Cpeb4, Csad, Cse1l, Cstb, Ctdsp1, Ctsf, Cul3, Cxcl12,
Cycs, Cyp1a2, Cyp2a2, Cyp2c22, Cyp2e1, Cyp3a18, Cyp3a23-3a1, Cyp51, Cyp7a1, Dapk1, Ddc, Ddx27, Dhrs1, Diaph1, Dmgdh, Dnaja2, Dpp4, Dpyd, Dram2, Ebp, Ece1, Eef2, Ei24, Eif2s1, Eif4g2,
Eif5, Erlin1, Esd, F5, Fabp1, Fabp7, Fbxw5, Fdft1, Fetub, Fmo1, Fmo5, Ftcd, Fth1, Furin, Fzd5, G3bp2, Gc, Gcgr, Gck, Gdi2, Glod5, Gnpnat1, Golga4, Grhpr, Grpel1,
Gsta3, Gstt3, Hao2, Hhex, Hmga2, Hmgcr, Hnrnpm, Hprt1, Hrg, Hspa5, Hspb3, Hspb8, Hspe1, Idi1, Iftap, Immt, Insig2, Insyn1, Isca2, Isyna1, Itm2c, Kdelr1, Pnp, Kmt2b, Lamtor1,
Ldha, LOC120102456, Lrba, Lrp1, Lrpap1, Mal2, Manba, Manf, Map2k1, Map2k5, Marchf6, Mcrip2, Mdh2, Me1, Mgat3, Mgst1, Mif, Mlycd, Mrpl16, Mrpl32, Mrpl9, Mrps14, Mrps5, Mrps7, Msmo1,
Mst1, Mtch2, Mtor, Mtx2, Mvd, Mvk, Nap1l4, Ncln, Ndufa5, Ndufs7, Net1, Nfe2l2, Nit1, Nit2, Nme1, Notch2, Npc2, Nptxr, Nr1h3, Nrbp2, Nrep, Nsdhl, Numb, Orm1, Osgin1,
P4hb, Pah, Papss2, Pbld1, Pcbp1, Pck1, Pdia3, Pdia4, Pecr, Pklr, Plbd2, Pld2, Pmpca, Pmvk, Pnrc1, Polg2, Popdc2, Ppa1, Ppm1a, Prodh1, Psma2, Psma4, Psma5, Psma6, Psmb3,
Psmb7, Psmd3, Psmd4, Pts, Puf60, Pum3, Pxmp2, Pyroxd2, Qprt, Rab11a, Rab5if, Rad23b, Rarres2, Rbis, Rbm8a, Rcl1, Rdh10, Rdh11, RGD1309362, RGD1565157, RGD1565889, Rnase4, Rnf10, Rps11, Rps17,
Rps20, Samm50, Sar1b, Sc5d, Scp2, Sdf2l1, Sdf4, Sdhb, Sec11a, Sec23b, Selenof, Selenop, Septin2, Serp1, Serpina10, Serpina3m, Serpind1, Serpini2, Sert1, Sfr1, Sft2d1, Sigmar1, Slc19a2, Slc22a1, Slc22a18,
Slc25a20, Slc35b3, Slc45a4, Slco1a1, Smad5, Sod2, Spcs3, Srsf11, Stat2, Stmp1, Stt3b, Sub1, Sult2a1, Sumo3, Swi5, Tbca, Tfrc, Tgoln2, Tmed2, Tmed7, Tmem135, Tmem205, Tmem223, Tmem254, Tmem256,
Tmem53, Tmem97, Tmt1a, Tor1a, Tprg1l, Tpt1, Trap1, Tst, Tubb4b, Txn1, Ubl3, Ubqln1, Usp3, Usp5, Vps29, Wbp2, Wdr11, Yipf1, Zfand6, Zfhx4, Zfp36l1

Down-regulated or lower (279):
A2m Aadac Aadat Abcb11 Acaa1b Acadm Acox1 Acox2 Acsl1 Acy1 Adipor2 Adtrp Agxt2 Aif1 Aifm1 Alb Amfr Anapc11 Ang Ankrd13c Anpep Aox1 Apoa2 As3mt Asgr1
Asic3 Tat Atp5mf Atp5po Babam2 Bcap31 Bckdhb Bri3 Bsg C1qb C3 C4bpb C5h1orf210 Ca3 Calm2 Cbs Cd74 Cdc42 Cdk1 CES5 Chchd3 Chmp5 Clcn1 Clk4 Clta
Cox7b Cp Cpt1a Cr1l Crot Crym Cxxc5 Cyp17a1 Cyp2c11 Cyp2c6 Dctpp1 Depp1 Dhtkd1 Dnajc3 Dpm2 Dpys Dusp11 Dynll1 Dynll2 Ebpl Echdc2 Echs1 Eef1b2 Eef1g Egfr
Eif4e2 Emc3 Ephx1 Etfb F10 Fads1 Fads2 Fah Fahd2a Fgb G6pc1 Gabarap Gamt Gbe1 Gckr Gjd2 Gk Glul Gnmt Golga7 Gpha2 Gsta2 Gstm1 Guk1 Haao
Hacl1 Hal Hand1 Havcr1 Hebp1 Herpud1 Hmgn1 Hmox1 Hnrnpf Hp Hpn Hsbp1 Hsd17b2 HSD3B Hspa8 Iah1 Icam1 Id3 Inpp5b Itih3 Kcna2 Lage3 Lamp1 Lamp2 Lcat
Lipc LOC685548 Lrpprc Luc7l2 Macrod1 Mat1a Mbl1 Mfsd2a Mgat4b Mgmt Micos10 Mpc1 Mpst Mrfap1 Mrpl11 Mrpl27 Mrpl43 Mrps12 Mrps16 Mrps24 Mrps30 Mtarc2 Ndufaf8 Ndufb10 Ndufb5
Ndufb7 Nedd8 Nlgn2 Npm1 Nr0b2 Nr1h4 Nupr1 Oaf Os9 Osbpl9 Otc Pabir1 Pacc1 Pdia5 Pemt Pgrmc1 Phpt1 Pigr Pitpnb Plaat3 Plg Plk2 Plpp3 Pon1 Pon2
Ppcs Prodh2 Prph Psmc1 Psmd2 Psme1 Psmg1 Pxmp4 Rab6a Rack1 Ran Rbbp7 Rbp1 Rcbtb2 Reln Retsat Rexo2 RGD1564906 Rita1 Rnaset2 Rnls Rpl10 Rpl10a Rpl12 Rpl21
Rpl23 Rpl29 Rpl32 Rpl35a Rpl39 Rpl6 Rps10 Rps15 Rps19 Rps3a Rps5 Rps6 Rps8 Rpsa Rrp7a RT1-Da S100b Sdc2 Sdcbp Secisbp2l Selenbp1 Serf2 Serpina3c Serpina3n Serping1
Sfpq Shfl Shmt2 Slc12a7 Slc25a25 Slc25a30 Slc27a2 Slc2a2 Slc37a4 Slc38a3 Slco2b1 Snrnp25 Snrpel1 Sod1 Son Spc24 Spp2 Srd5a1 St3gal6 Stmn1 SULT1C1 Sult1e1 Tacr1 Taldo1 Timm13
Tm4sf4 Tmed10 Tmed9 Tmem14c Tmem150a Tmem176a Tnfrsf9 Tram1 Tsku Tuba1b Tubb5 Txndc15 Tyrobp Ubl4a Ugt2b15 Upb1 Uqcrh Urah Use1 Uso1 Vdac3 Vkorc1 Vps51 Vrk3 Wbp1l
Xpo7 Xylb Zfp36 Zfp410
